Gene set: CPC005 A549 24H-vegf receptor 3 kinase inhibitor, maz51-10.0
Species: Homo sapiens
Database: Enrichr library LINCS L1000 Chem Pert
Set type: genes differentially expressed after treatment with a drug or compound
Resource: https://clue.io/

Up-regulated or higher (69):
ATP6V1C1, CETN3, GOLPH3, CYP51A1, DLEC1, CYP3A43, HLTF, DENND2D, CYLD, SLC5A6, ITPR2, MSX1, PSMA2, APOE, EPRS1, ADAP1, IL6ST, PPARG, SNHG32, INKA2, IFNA2, EIF2B3, AKR1B1, HEG1, SH3BP5,
NQO2, EZH2, COMMD8, CASP1, AGRN, FAM234B, HDC, BEX4, P4HA2, DCTD, CREB1, EI24, JPT2, CCDC106, HCK, FGA, CDC14B, RAD50, BCL7C, NRTN, DR1, PPP2R5D, CCL18, BMP15, HOMER2,
CCND2, PLS3, CYP1A2, VIPAS39, HEBP1, ALOX5AP, AMDHD2, HLF, H2BC4, ADRB3, XPNPEP2, TAF1A, KAZALD1, ODR4, SRC, ZSCAN32, CENPS, ATP2A3, CACNA2D2

Down-regulated or lower (83):
ACTB, ADAM5, ADCY1, ADSS2, ALDH3B1, AMD1, ANKHD1, ANKRD12, ANXA11, ANXA2P2, AP3S2, APOA1, APPBP2, APRT, ARHGAP32, ARHGAP33, ASAH1, ATF4, ATP2A3, ATP6V1D, BBIP1, BCAR3, BCL10, BCL6, CALY,
CDC16, CDK7, CDKL3, CES3, CHPT1, CLDN11, CLEC5A, CLEC7A, CLTC, CSGALNACT2, DCAKD, DCK, DECR1, DUSP3, EED, EIF5A, EPS8L2, ERAL1, FGFR3, FMO2, FOLH1, FXYD3, GABBR1, GABRG2, GADD45B,
GALE, GML, GNAT1, GNG5, GPLD1, H2AC6, HBB, HDLBP, IGFBP1, IGHA1, IPO9, ITGA2, KIF14, KRT10, LAGE3, LRRC41, LSR, MAPKBP1, MELK, MYL9, NOS3, PIGH, PPFIBP2, PPIA, PTPN21,
SATB1, SHB, SMC4, TMEM97, TRAM2, WASF3, ZNF132, ZNF669
